Organism: Mus musculus
Source: Enrichr library Gene Perturbations from GEO
Set type: genes differentially expressed after knockdown, knockout, mutation or overexpression of the named gene
Resource: http://www.ncbi.nlm.nih.gov/geo/

Up-regulated or higher (363):
Emp1, Sec61g, Atp5pf, Stbd1, Plp2, Arhgdia, Mthfs, Rpl7a, Psmd8, Anxa2, Cd24a, Snrpe, Npm1, Thbs1, Tuba1a, Skic8, Actg1, Atp6v0c, Psmd6, Hmox1, Psat1, Myod1, Pcbp2, Cd93, Tent5c,
Cnn3, Rrad, Mapk6, Cd52, Rbm17, Tceal9, Rnaset2a, Ankrd1, Tyrobp, Slirp, Scx, Myadm, Ctss, Ctsl, Tmsb4x, Uck2, Sgta, Rps16-ps2, Zfr, Inppl1, Rpl6, Cebpd, Ahcyl1, Rpl3, Apoe,
Rbbp7, Maged2, Cyb5r3, Pdlim3, H2-Aa, Gnai2, Tmem176a, Arf4, Col6a2, Septin7, Tpm4, Gdi2, Fscn1, Serinc3, Anxa11, Hnrnpdl, Gatm, Rpl10, Arhgdib, Cd63, Phlda3, Saa3, Myog, U2af2, Gabarap,
Psmd4, Atf5, Ptp4a1, Dynll1, Tspo, Capza1, Fyttd1, Cebpb, Rps7, Sypl2, Cstb, Col8a1, Cbfb, Mt2, S100a11, Gm11847, Lats2, Prdx5, Ostc, Psmc6, C1qtnf3, Ociad1, Cfd, Gm6570, Pnrc2,
Tmsb10, Ube2r2, Mrpl18, Anxa5, Ncbp2as2, Manf, Myh3, Arpc2, Ifi211, Crip1, Lst1, Eif3m, Rack1, Lum, Slc3a2, H2-Q7, Dap, Atp5if1, Mrps34, Cdkn1c, Actc1, Marchf5, Tnnt2, Adcy7, Tubb3,
Tmem176b, Morf4l1, Lgmn, Zfp36l1, Csnk1a1, Gorasp2, Lgals1, Gm11353, Med22, Pcna, Spp1, Arpc4, Hba-a2, Ppp1r14b, Cacng1, Ankrd10, Psma3, Postn, Col5a2, Zfand6, Rela, Igkv4-68, Tmod3, Ubl3, Emp3,
Psmb3, C3ar1, Lsp1, Gsk3a, Cyb5r4, Atp1b3, Dstn, Psma7, Plin2, Rab12, Ppib, Selenof, Bri3, Phb2, Serpina3n, Rps3a1, Gpx3, Arl2bp, Eif3k, Mtch1, Gas1, Fkbp8, Ctsb, Bpgm, Lamp2,
Cav3, Serp1, Atf4, Aamp, Map1lc3a, Uba2, Serpinh1, Hsp90aa1, Rpl18, Hspa5, Anapc5, Gpx4, Grina, Snx3, Ago2, C1qb, Psma4, Nek7, Chrna1, Glrx3, Mrpl52, Mpeg1, Col6a3, Nhp2, Rpl7,
Myh8, Lmna, Lilrb4b, Vkorc1, Tuba1c, Brk1, Psmb5, Hp, H2-K1, Surf4, Tubb5, Akr1a1, Mgp, H2az1, Rps11, Msn, Psmd7, Cd53, S100a10, Ftl1-ps2, Txn1, Hnrnpa2b1, Shisa5, Rpl22l1, Rpl28,
Capns1, Chd4, H2-D1, Timp1, Erh, Tubb6, Mybph, Lrg1, Btg2, Rps5, Prmt1, Srsf5, Eno1b, Ccr2, Tspan7, Igf2, Lgals3, Basp1, Rps10, Cd14, Hsp90b1, Fxyd5, Clic1, Hbb-b2, Wsb2,
Col1a2, Hspg2, Laptm5, Mef2d, Chrnb1, H2ac6, Msrb1, Selenot, Eid1, Hif1a, Prkar1a, Mt1, Camk2b, Pisd, Rpl36, Sem1, Cebpa, Myl4, Tagln2, Vbp1, Ddx39b, Myl12b, C3, Ctsh, Ssr3,
Nucleolin, Hspa8, S100a4, Azin1, Eif4a3, Ptma, Bbln, H2-Ab1, LOC674800, Ankrd2, Hmgn1, Il10rb, Acta2, Cpne3, H3f3b, Plpp1, H3f3a, Peg3, Actr3, Rps15a, Psmd12, Hmgb3, Reep5, Cd99, Tmem160,
Ccl2, Skap2, Atp6v1g1, Rab18, Hk1, Rbm3, Cdkn1a, Ppia, Rpl10a, Sat1, Serpinb6a, Morf4l2, Flot1, Ddb1, Lrp1, Itm2a, Jtb, Rad21, Anxa1, Tuba1b, Cyba, Tsc22d1, C1qc, Copa, Bgn,
S100a6, Alas2, Comt, Tubb2a, Cox6a1, Meg3, Hdgf, Tmem14c, Lyz2, Plac8, C4a, Znrd2, Fkbp1a, Igkv4-91, Cfl1, H2-Eb1, Sumo3, Ccl7, Sgk1, Igkv6-23, Eif1b, Ifitm3, Tuba3b, Myf6, Dynll2,
Lrrc59, Gstp1, Xirp1, Tmed9, Cd74, C1qa, Igkc, Kdelr1, Pabpc1, Amot, Rab5if, Ran, Ccl9

Down-regulated or lower (237):
Cox7c Pdha1 Fabp3 Adk Ppara Ndufc1 Scd1 Tnnt1 Rps3 Chpt1 Dscaml1 Ndufa11 Golga4 Nrep Usp2 Acss1 Ryr1 Ndrg2 Cmbl Cox7a2 B2m Laptm4a Pkm Pdhb Ndufa7
Rere Rplp0 Hba-a1 Pfkm Schip1 Acta1 Uqcrb Ptp4a3 Hk2 Fth1 Casq1 Col4a1 Ywhag Retreg1 Snrk Rps6 Ndufs3 Clip1 Ppp1r3c Mgst3 Pgam2 Lpin1 Ca14 Eif1 Eef1a2
Rps2 Zfand5 Gng5 Akt2 Mdh2 Eno3 Ybx3 Egln1 H3c14 Plac9 Gpi1 Aqp1 Rps18-ps6 Ckm Atp5f1e Maf1 Sesn1 Carm1 Ldha Mxd4 Pdk4 Ca3 Gadd45g Ubac1 Ivd
Acsl1 Cacna1s Cox8b Gsn Vamp5 Slc25a25 Ltbp4 Uqcc1 Ly6e Sdhc Myh4 Rpl19 Atp5f1a Higd2a Cox5b Rtn2 Ak1 Mapk12 Ndufb11 Dnaaf10 Phkg1 Ndufs6 Tnnc2 Mfn1 Actb
Tpi1 Bckdk Oxct1 Map2k3 Ubb Ndufs2 Ndufv1 Coq10a Rpl41 Tnni1 Plin4 Idh3a Rsph3b Hsp90ab1 Acadl Dld Art1 Cox7a1 Pygm Mlycd Mlf1 Ndufb7 Ndufb8 Jund Aldoa
Ndufb3 Rps23 Sun2 Phtf2 Rps24 Sucla2 Ndufv2 Nrdc Bnip3 Fhl1 Nr1d1 Ndufb9 Myh1 Dlst Rhou Ndufb5 Vdac3 Ndufs1 Ogdh Ndufv3 Hbb-b1 Ndufa8 Rpl13 Ech1 Ndufa13
Fxyd1 Tmem119 Ramp1 Med27 Suclg2 Nipsnap2 Nnt Twf2 Phpt1 Rabac1 Gpam Cs Myl2 Apba3 Tef Acaa2 Adss1 Aco2 Col1a1 Atp2a1 Atox1 Slc2a4 Micos10 Atp5mk Cavin1
Hrc Fastk Tcea3 Chchd3 Gstk1 Ucp3 Snrpb H19 Fmc1 Cpt2 Ndufa9 Bsg Eef1a1 Erdr1x Fem1a Nrap Sdhb Smyd1 Ndufab1 Myh7 Pdlim1 Isca2 Crat Chchd10 Uqcrq
Acadm Rpl5 Alad Rps6ka2 Adsl Trp53inp2 Eci1 Atp6v0e2 Tnnt3 Fh1 Uqcrc1 Ccng1 Tpt1 Atp5mj Pgm2 Dnajb4 Rmnd5a Ybx1 Rps26 Ank Rnf10 Txnip Coq9 Myl3 Echs1
Hspa1a Rps27a Phyh Sgca Cox6c Myl12a Cystm1 Myom1 Hadhb Hadh Tle5 Csrp3

Gene list: Dmd Deficiency mouse GSE1026 sample 928
Study: GSE1026
